Gene set: CC-04-WK34_0.1uM
Species: Homo sapiens
Database: Harmonizome dataset NIBR DRUG-seq U2OS MoA Box Gene Expression Profiles
Description: Dose=0.1uM, Brompheniramine, Histamine Receptor Antagonists targeting HRH1 (Novartis, 6834)
Link: https://pubchem.ncbi.nlm.nih.gov/compound/6834
Set type: drug perturbation
Association: gene-drug perturbation associations by differential expression of gene following drug perturbation
Measurement: gene expression by RNA-seq

Increased expression (20):
RPL31, RPLP1, PPDPF, HSPB1, PGP, RHOG, PRRX2, SERP1, CLPP, EIF3C, FBXW5, TNNT1, PHPT1, MTA3, LOC112694756, RPL18A, COPZ1, C19orf33, MRPS34, COMT

Decreased expression (4):
BIRC5, VPS37B, DNAJB11, C1QBP
